# Characterization Prexasertib Ovarian Ovcar5 GSE149724 1

Organism: Homo sapiens
Source: Enrichr library RNAseq Automatic GEO Signatures Human
Set type: genes differentially expressed between conditions of a GEO RNA-seq study

Up-regulated or higher (250):
AC009299.4, TUBB2B, CD33, ELMOD1, ZNF670, ISCA2, MAP3K14, NPPB, GALNT16, TPSAB1, GNGT2, TNIK, LY6K, MPP1, AEBP1, PAPPA, TPM1, PDCD1, COL4A6, MGAT2, RUMY3, TMSB15A, PARP1, OR10Y1P, ADAM23,
RP11-290H9.2, SLC27A4, ADARB1, EPS15, DCAF4, INSM2, RP11-415I12.2, DUSP13B, RHEBL1, PKIG, C9orf40, ACTN1, LRR1, KRT34, SOX18, MAD2L2, PRPS2, TBKBP1, CLDN11, MSI1, PSG1, HS3ST3B1, BLMH, LHX2, PSG8,
FAM167A, ANO2, CTD-2207O23.3, ITPR2, EMILIN2, CLCA3P, TUFT1, VSTM1, DKK1, PIGH, ADPRHL1, LYPD6B, RPS6KL1, ENHO, GEMIN2, NACAD, CACNA1H, GAB3, PSG5, EIF2S1, ZNF566, OVOS2P, FCF1, GATA4, MCAM,
SLC35F2, ADAP2, CACNG6, SAMD4A, DLST, COL5A3, WNT3, TTLL5, AC090505.5, ATP6V1D, LGI2, BMPER, SDK2, GYG2, GATA2, SLC2A9, NKD2, MB21D2, DLGAP5, SHANK1, ITPRIPL1, MITF, RPL23AP4, CERS1, SGK1,
ANO4, TPM2, NRXN2, ACTR10, NSG1, MEIS3, CPA4, STX11, ALPK2, PRSS35, SNAPC1, DDAH1, LRRC71, WDHD1, TEX2, ZNF850, MATN2, PTPRF, CYP7B1, TUBB2A, CIB2, BASP1, PROCR, TMSB15B, FERMT2,
ADCYAP1R1, PDE4DIP, KRTAP2-3, GNPNAT1, KALRN, FAT3, ITGA2, CCDC85A, MARCHF3, DSCC1, CPQ, OLFM2, ZNF699, MANEAL, SLC25A1P5, GJC1, JAM3, COCH, PPT2, BATF3, HSPB8, TRIML2, OTULINL, NUMBL, STK32B,
FBXO34, SYN2, ANXA10, ANKRD13A, WT1, SCARF1, ADGRE2, FLNC, ADAMTSL1, ACYP1, EIF2B2, WASF3, TMEM158, SACK1G, WSCD1, GRAMD1B, RPL29P30, ATG14, RTN1, ZNF695, CHRNB2, TSPAN33, GSG1, SCARF2, COL12A1,
IL6R, SCML2, XKR8, PIGX, C19orf81, EPDR1, ASRGL1, TIMM9, KCNK13, FRZB, ABI3, DNAAF2, PHLDB2, CPA2, CNIH1, COQ6, CCN1, ST6GALNAC3, MMP1, PCOLCE2, CAMK1, MRGPRX3, RPP40, ZFP36L1, VTI1B,
KTN1, COL4A2, TNFRSF1B, SDC2, KCNC1, MCOLN2, MKRN3, TBX20, ENTPD5, WNT10B, DIO2, SMPD1, ACAP1, BEND4, MPP4, RPL13AP20, LMX1B, ECM1, RGS4, TMEM14B, TMEM98, SCN4B, ARNT2, REEP2, LIMA1,
PSMC6, DTD2, ESM1, ZNF605, SLC25A19, DIRAS1, PGBD5, ISM2, PRDM1, DRGX, SNX6, PEA15, ZNF410, NELL2, STAC2, AC009133.22, MOB3B, RP11-500M8.7, DLK2, DUSP15, UGCG, PYGL, STK33, SERPINB2, PAPLN

Down-regulated or lower (250):
ABCC3, C22orf23, CDRT4, MOCOS, FN1, KCNF1, SOX4, CARD10, FKBP9P1, FOXA2, KLHDC7A, FRAS1, LGALS1, RPL34, PC, KCNJ2, ERAP1, MMP11, SPTBN2, DECR1, RASA1, ADH1C, HDAC9, AMIGO2, ZNF703,
SLC38A2, ELOVL6, BHLHE41, ACTL8, ITGAL, NR2F1, C16orf95, GTF2IP12, CALML4, CYP26A1, ARSJ, ZNF341, UPK3B, IDH1, ITGB4, PPARA, ACTR3C, SLFN11, ITGB8, PMFBP1, TCF25, PLAAT4, ZNF524, BBOX1, PLCH1,
CARINH, CH17-260O16.1, MUC5B, PLAGL1, GAS2, PITX2, NSUN7, OSTC, SMIM2, GALNT9, CDC42EP1, NALCN, AKR1C3, SLC6A6, DBI, MILR1, NTN4, C1QTNF3, DEPP1, PCDHGA6, PHETA2, MFNG, RGS14, ZGRF1, INPP5D,
PSMC1P5, S100A6, BFSP1, FAM167B, TM4SF4, SCNN1A, TAPBPL, TM4SF18, SAXO4, SYNPO2, CISD2, CHDH, RP11-295K3.1, RGCC, ZNF618, NR1D1, ZNF629, DLL1, MYO18A, ZNF785, UBE2D3, RPL23AP21, MAPK10, APOBEC3C, FOXL1,
MT-ND5, MTCO1P12, BNIP3P4, C4orf33, LRATD1, HLA-DOA, CABIN1, IKBKB, DMGDH, ACSL5, ANXA1, GUCY1B2, DGLUCY, ANKRD11, CIITA, CTSD, PECAM1, HR, ASPH, SSBP2, CEBPD, LGALS9, INTS12, EXOSC9, ALDH3B1,
SLCO4A1, A2M, VEGFA, SESN3, DUSP4, ATP5F1AP10, STK39, CP, NR1H3, PAPSS1, APOBEC3B, SETD6, PTPRH, ARLN, DCDC2, TENM4, UPB1, STS, AC090094.1, MT-ND6, AKR1C2, TMEM163, BLTP1, MECOM, THBD,
APOL3, GSE1, RDH10, CD74, NBEA, ACY3, MEF2C, GPR39, SRMS, PLAC8, HNF4G, MVD, HLA-DRB4, AP1AR, LRRN1, PGPEP1, SPRY1, SOD3, MTRNR2L12, IL17RB, KRCC1, CTNNBIP1, VPREB3, TBC1D8, CMTM1,
DNALI1, RBP1, AL513122.2, PLCH2, MFSD8, LRP8, MUC5AC, MLPH, EREG, HCAR1, RCAN1, HLA-DRB1, CALB1, LRP5L, HADH, PCDHGB3, SYTL5, TRIB2, TIMP3, HSD17B11, ARPIN, ERAP2, PLAG1, PML, PEG10,
GPT2, SLC37A2, LRRC8A, RTP4, TM4SF1, LAIR1, PAQR8, S100A4, RNF170, CBX7, MAST4, PELI2, MBNL3, TRIOBP, AASS, WNT16, MGLL, IFT27, SLC25A1, NOX5, AKR1B10, ARHGEF37, KLHL36, NRP2, TP63,
SERINC5, GRAMD4, BEND7, FST, CFH, B3GALT5, SREBF2, GALNT5, PGRMC2, SMIM19, GAS6, LDHD, UGT8, FBLN7, KCNN4, PLXND1, PSMB10, TNFSF10, GTPBP1, COX6B2, LARP7, HLA-DRA, EYA1, SEC24D, AP005901.1

Study: GSE149724
